Silenced gene: ELP3
Species: Homo sapiens
Database: CM4AI KOLF21J CRISPRi Gene Perturbation Atlas, Harmonizome

Up-regulated genes (211):
ABCC8, ACTB, ADAMTS15, ADCY6, AKR1E2, ALKAL1, AOAH, AQP11, ARFGAP2, ARHGAP25, ARRDC3, ARSA, ASB2, ATF3, ATP2C2, ATP8B3, BAALC, BANK1, BCAT1, BFSP1, BMP2, BTBD17, C1orf141, C5orf63, CALCA,
CCNB3, CD4, CD70, CDH23, CDH24, CEP126, CFAP251, CFAP70, CHRNA7, CLGN, CNBD1, COMMD3, COX6B2, CRACDL, CRIPTO3, CRYL1, CSPG5, CUL9, CYB561, CYP1B1, CYP26A1, CYP2F1, D2HGDH, DACT3, DCHS1,
DCLRE1A, DDIT3, DDX60L, DMGDH, DNAAF4, DNAJC30, ELN, EVC, FAM110B, FAM124B, FAM240C, FANCD2OS, FARP1, FBXO44, FCER1G, FER1L6, FMO4, FRMD6, GABRB1, GDA, GFRA1, GLS2, GLYATL1, GNB5, GPR68,
GUCY1A2, H2AC1, H2AC8, H2BC10, H2BC12, H4C9, HACD4, HAP1, HDAC10, HDAC8, HGF, HHLA1, HLA-B, IGF1, IL12RB2, ITGB4, ITLN2, KCNH6, KCTD21, KIRREL2, LAMC2, LGALS12, LHCGR, LIG4, LRMDA,
LRRC37A2, LRRC9, LY6G5B, LYPD3, MARCHF11, MASP1, MBNL2, MBOAT4, MLXIPL, MNS1, MPC1, MYOF, MYOZ1, NEK5, NIPBL, NR2E3, NTF4, NTRK2, OMA1, OSCP1, OTOP2, PAQR8, PDGFRA, PHYHD1, PITPNM3,
PKLR, PLEKHF2, PLEKHG7, PLXNB1, PPP1R42, PRIM1, PROS1, PRR22, PRSS35, PRSS53, PSMD9, PTPN3, PVRIG, QSER1, RAB33B, RAPSN, RBP7, RFX4, RHBDF2, RHOB, RIMBP2, RNF125, RNF180, RPL9, RPP14,
RPS8, RPS9, RSPH3, SARM1, SBF1, SERPINA10, SHD, SIRT2, SLC35C1, SLC4A5, SLC5A11, SLC9B1, SLCO2B1, SLITRK4, SLX4, SMIM1, SOD3, SPA17, SPON1, SRSF4, SSTR2, ST6GALNAC4, STX5, SYDE1, SYN1,
SYNDIG1L, TCF24, TCF7, TCTA, TDRD1, TEFM, THRSP, TIGD1, TLR3, TMEFF1, TMEM107, TMEM144, TMEM150C, TNFRSF25, TRAF3IP2, TRAPPC2, TRIM45, UCK2, UGT3A1, USP24, VGF, VPS37C, VSTM2L, WNT2B, ZBBX,
ZNF223, ZNF233, ZNF469, ZNF485, ZNF513, ZNF701, ZNF730, ZNF772, ZNF816, ZNF891, ZP3
